CPC018 A375 6H-BRD-A15914070-10.0
Homo sapiens, Enrichr library LINCS L1000 Chem Pert

Set type: genes differentially expressed after treatment with a drug or compound
Resource: https://clue.io/

Up-regulated or higher (49):
AASS, ABI2, ABR, ADRA1A, AKAP8L, ALDOB, AMZ2, AURKB, CAPN11, CCDC144A, CCND1, CDHR1, CEP97, CTF1, CYP2D6, DECR2, DENR, DICER1, DOK5, DTL, EMILIN1, ERLIN1, FN1, HSP90B1, IGHM,
IL17RC, INF2, ING1, INVS, ITGB3, KCNMA1, KCNQ1DN, LOXL1, MAGOHB, MAPRE3, NR0B1, NR0B2, PHGDH, PKP3, PMM2, PPFIBP2, PTK2B, RGS9, RITA1, RNF34, SMC1A, SYNGR3, TMEM258, WASHC3

Down-regulated or lower (47):
ACSBG1, ADH5, ADI1, AKT1, AP1M2, APPBP2, ARID1A, ASIC2, CAPRIN2, CARMIL1, CCDC33, CCDC40, CD59, CDC14B, CDKN2D, CEP57, CLN3, COPE, CPNE3, DAG1, DLEC1, DNAJC12, DPT, EIF2B3, ENPP1,
EPHA3, ERVMER34-1, EXTL1, F11R, FXYD6, GINS2, HLA-DMA, HLA-DRA, HNRNPH2, IDH2, KCNA2, LINC01565, LMF2, LPGAT1, NALF2, NPRL2, PPIL2, RBM6, RXYLT1, SEC22B, STAMBP, ZNF451
